Organism: Mus musculus
Source: Enrichr library HDSigDB Mouse 2021
Set type: gene signatures collected for Huntington's disease research
Resource: https://www.hdinhd.org/

Genes (43):
Abhd1, Acly, Acsl5, Acss2, Ahnak, Angptl3, Cbln3, Chsy3, Cipc, Csrnp1, Ethe1, Fos, Fras1, Galnt11, Gas7, Gm2a, Gpm6a, Hjv, Hoga1, Hspb1, Htt, Irag1, Itga7, Lztfl1, Mpv17l,
Nid2, Ogfr, Pim3, Plat, Prnp, Prss23, Pstpip2, Rdh11, Serinc2, Sertad3, Slc16a6, Slc22a5, Slc7a5, Smoc2, Sulf1, Ttr, Usp6nl, Zbtb16

Gene list: Genes Changed In The Liver Of zQ175 KI Mice Vs WT GSE123657
Study: GSE123657
